Gene set: CPC006 SNGM 6H-imd 0354-10.0
Species: Homo sapiens
Database: Enrichr library LINCS L1000 Chem Pert
Set type: genes differentially expressed after treatment with a drug or compound
Resource: https://clue.io/

Up-regulated or higher (54):
ALDOB, ALG12, AMZ2, AP2S1, APEH, ASGR2, ASRGL1, ATP6V0C, BRCA2, BYSL, C11orf71, CAMSAP1, CARMIL1, CD44, CDC45, CDH3, CDHR1, CHRNG, CREM, EHD3, EPS8, ERLIN1, ESR1, FBXL12, FZD7,
GRID2, HEMK1, HNF4G, IFNA2, INVS, IRS4, ITGA2B, KIF2C, KIF5C, MVB12B, NPRL3, OGFOD1, PNLIPRP2, PRCP, PTK2B, PTMA, RITA1, RNF34, SH3BP5, SMC1A, SOS2, SRPK3, SYK, UBQLN2, ZNF783,
ZNF79, ZNHIT2, ZNHIT3, ZNHIT6

Down-regulated or lower (74):
AFF1, AFM, AGL, AKAP13, ALDH3A2, APC2, ARNT, ATP2A3, ATP6V0E1, BAX, BBIP1, BTF3, CAST, CD164, CD27, CD80, CDC42, CDS2, CEP135, CIB2, CLIC4, COPB2, CREBBP, CXCR4, DHRS2,
DKFZP434A062, DLAT, DNAH17, DNAJC4, DNPH1, DOCK6, DPM3, DPY19L2P2, DRD1, DSCR4, DTNA, EHMT1, EML3, EPHX2, FASTKD2, FUBP1, GFPT1, GJD2, GPR37, GRWD1, HAVCR1, HDGFL3, HNRNPH2, HOXA6, HPCAL4,
IER3, ITCH, KCNA2, KNOP1, NOP14-AS1, NPM1, ODR4, OR10J1, PIGF, PLA2G15, PPP2R3C, PPWD1, PRB1, PTPRC, RETREG2, RFX5, RGS10, RPP38, SEC61A2, SNTB2, TBC1D31, ZNF821, ZNF83, ZNF862
